Organism: Homo sapiens
Source: Enrichr library LINCS L1000 Chem Pert
Set type: genes differentially expressed after treatment with a drug or compound
Resource: https://clue.io/

Up-regulated or higher (38):
IL22RA1, C5, NOS3, CCL5, CDH2, CYP2R1, PAK4, ADAMTS7, KDM4B, BMP15, ASS1, ZWINT, FAM107A, ECD, DR1, ZSCAN5A, ERG28, CARMIL1, ZXDC, ATP1A1, RGS9, TCOF1, PTK2B, IGFBP1, ZSWIM1,
ADCK2, ZWILCH, SMNDC1, ALOX5AP, DTNB, ELF5, EHMT1, GLP2R, ZXDB, DYSF, DSG2, CEP104, TANC2

Down-regulated or lower (41):
- ASGR1 (asialoglycoprotein receptor 1)
- ATP2B2 (ATPase plasma membrane Ca2+ transporting 2)
- ATP5F1E (ATP synthase F1 subunit epsilon)
- BCAR3 (BCAR3 adaptor protein, NSP family member)
- BECN1 (beclin 1)
- CD320 (CD320 molecule)
- CMPK1 (cytidine/uridine monophosphate kinase 1)
- CYP2C9 (cytochrome P450 family 2 subfamily C member 9)
- GABRR2 (gamma-aminobutyric acid type A receptor subunit rho2)
- IFT122 (intraflagellar transport 122)
- KCNK7 (potassium two pore domain channel subfamily K member 7)
- KPNA6 (karyopherin subunit alpha 6)
- LAX1 (lymphocyte transmembrane adaptor 1)
- LYN (LYN proto-oncogene, Src family tyrosine kinase)
- MAMLD1 (mastermind like domain containing 1)
- MELK (maternal embryonic leucine zipper kinase)
- MTCL1 (microtubule crosslinking factor 1)
- OGT (O-linked N-acetylglucosamine (GlcNAc) transferase)
- OR7C1 (olfactory receptor family 7 subfamily C member 1)
- PLEKHH3 (pleckstrin homology, MyTH4 and FERM domain containing H3)
- POLR1HASP (POLR1H antisense, pseudogene)
- PRPF18 (pre-mRNA processing factor 18)
- TUBB6 (tubulin beta 6 class V)
- ZNF365 (zinc finger protein 365)
- ZNF783 (zinc finger protein 783)
- ZNF787 (zinc finger protein 787)
- ZNF79 (zinc finger protein 79)
- ZNF839 (zinc finger protein 839)
- ZNF84 (zinc finger protein 84)
- ZNF93 (zinc finger protein 93)
- ZNHIT1 (zinc finger HIT-type containing 1)
- ZNHIT2 (zinc finger HIT-type containing 2)
- ZNHIT3 (zinc finger HIT-type containing 3)
- ZNHIT6 (zinc finger HIT-type containing 6)
- ZP2 (zona pellucida glycoprotein 2)
- ZPBP (zona pellucida binding protein)
- ZRSR2 (zinc finger CCCH-type, RNA binding motif and serine/arginine rich 2)
- ZSCAN12 (zinc finger and SCAN domain containing 12)
- ZSCAN16 (zinc finger and SCAN domain containing 16)
- ZYX (zyxin)
- ZZEF1 (zinc finger ZZ-type and EF-hand domain containing 1)

Gene set: CPD002 MCF7 6H-methyl benzethonium chloride-10.0
